Set: CPC004 HCC515 6H-paroxetine hydrochloride-10.0
Species: Homo sapiens
Database: Enrichr library LINCS L1000 Chem Pert
Set type: genes differentially expressed after treatment with a drug or compound
Resource: https://clue.io/

Up-regulated or higher (114):
C2orf68, INTS9, CHRDL1, ITGA2, EZR, CHAC1, ADCY2, PKP3, EI24, IGHM, BCAP29, GOLGA1, ARHGAP12, AGPAT5, APOBEC3A, LEPR, C11orf71, ANXA2P2, POLR2I, HAVCR1, AAGAB, MSX1, KRIT1, NPBWR2, NPAS1,
FRZB, INF2, AKAP13, NPAS2, ANXA2P1, KCTD7, ARID5B, EP300, ALOX5AP, PTGDR, DNAH3, AMPH, FBXO24, KLHL9, KNG1, TRIM13, BCL6, TBC1D1, HNRNPD, PGAM1, BEX4, PRPH, WASHC3, SHTN1, ATN1,
CREB1, MARS1, NRF1, ITPR1, GNL3L, GNAT1, INVS, BTBD2, FSD1, OAT, OR10J1, IPPK, CLCNKB, IFT122, CDH3, LGI1, ACAA2, ACO2, TAF6, MAPK1IP1L, CYP1A2, CASKIN2, CBLL1, MLEC, TANC2,
ADAP1, GABPB1, CLOCK, ADCY9, PDE3B, ITGBL1, HDC, CCR3, COPZ1, ABI2, LIMCH1, PATJ, ING1, GNG5, IL13RA1, APOBEC3B, NCR1, CLDN18, XPNPEP2, ACOX3, EDA, KLHL27, ASCL1, HDGFL3, KANSL1L,
ZNF329, CD81, PPP3CB, HBS1L, RB1, GNB5, MTCL2, CCND2, AURKB, PRCP, XIST, ASPN, PLA2G2E, ATP6AP2

Down-regulated or lower (52):
- LHX1 (LIM homeobox 1)
- CD69 (CD69 molecule)
- CTNNA1 (catenin alpha 1)
- EVA1B (eva-1 homolog B)
- CPNE6 (copine 6)
- ZSCAN12 (zinc finger and SCAN domain containing 12)
- NOLC1 (nucleolar and coiled-body phosphoprotein 1)
- BACH1 (BTB domain and CNC homolog 1)
- BAHD1 (bromo adjacent homology domain containing 1)
- DPT (dermatopontin)
- ATG12 (autophagy related 12)
- STMN1 (stathmin 1)
- ACSBG1 (acyl-CoA synthetase bubblegum family member 1)
- RNMT (RNA guanine-7 methyltransferase)
- CMAS (cytidine monophosphate N-acetylneuraminic acid synthetase)
- ASPH (aspartate beta-hydroxylase)
- ARHGAP35 (Rho GTPase activating protein 35)
- PXN (paxillin)
- FAM149B1 (family with sequence similarity 149 member B1)
- ZRSR2 (zinc finger CCCH-type, RNA binding motif and serine/arginine rich 2)
- SESN1 (sestrin 1)
- EED (embryonic ectoderm development)
- RAB31 (RAB31, member RAS oncogene family)
- ECHDC1 (ethylmalonyl-CoA decarboxylase 1)
- DHRS2 (dehydrogenase/reductase 2)
- ALX3 (ALX homeobox 3)
- ABLIM1 (actin binding LIM protein 1)
- DNAL4 (dynein axonemal light chain 4)
- CD164 (CD164 molecule)
- SGF29 (SAGA complex associated factor 29)
- ATXN3 (ataxin 3)
- LYRM1 (LYR motif containing 1)
- HSD17B12 (hydroxysteroid 17-beta dehydrogenase 12)
- FPGT (fucose-1-phosphate guanylyltransferase)
- CIB2 (calcium and integrin binding family member 2)
- ZSCAN16 (zinc finger and SCAN domain containing 16)
- ASCC3 (activating signal cointegrator 1 complex subunit 3)
- HS3ST1 (heparan sulfate-glucosamine 3-sulfotransferase 1)
- TCERG1 (transcription elongation regulator 1)
- CDK13 (cyclin dependent kinase 13)
- YJU2 (YJU2 splicing factor homolog)
- CDC27 (cell division cycle 27)
- EIF4A1 (eukaryotic translation initiation factor 4A1)
- CYP17A1 (cytochrome P450 family 17 subfamily A member 1)
- DHX29 (DExH-box helicase 29)
- FAM153A (family with sequence similarity 153 member A)
- KPNA6 (karyopherin subunit alpha 6)
- SH3BP5 (SH3 domain binding protein 5)
- ATP2A3 (ATPase sarcoplasmic/endoplasmic reticulum Ca2+ transporting 3)
- CCNF (cyclin F)
- H1-1 (H1.1 linker histone, cluster member)
- OXA1L (OXA1L mitochondrial inner membrane insertase)
